# CPC017 MCF7 24H-syrosingopine-10.0

Organism: Homo sapiens
Source: Enrichr library LINCS L1000 Chem Pert
Set type: genes differentially expressed after treatment with a drug or compound
Resource: https://clue.io/

Up-regulated or higher (17):
- ADH5 (alcohol dehydrogenase 5 (class III), chi polypeptide)
- ASRGL1 (asparaginase and isoaspartyl peptidase 1)
- C2CD5 (C2 calcium dependent domain containing 5)
- CYP2W1 (cytochrome P450 family 2 subfamily W member 1)
- EDA2R (ectodysplasin A2 receptor)
- GABRA4 (gamma-aminobutyric acid type A receptor subunit alpha4)
- GNAT1 (G protein subunit alpha transducin 1)
- ITGAE (integrin subunit alpha E)
- NOL3 (nucleolar protein 3)
- NPEPL1 (aminopeptidase like 1)
- RASGRF1 (Ras protein specific guanine nucleotide releasing factor 1)
- REEP4 (receptor accessory protein 4)
- RPL18 (ribosomal protein L18)
- RREB1 (ras responsive element binding protein 1)
- SNCA (synuclein alpha)
- STK10 (serine/threonine kinase 10)
- ZNF148 (zinc finger protein 148)

Down-regulated or lower (7):
- AAGAB (alpha and gamma adaptin binding protein)
- CHD3 (chromodomain helicase DNA binding protein 3)
- DUSP3 (dual specificity phosphatase 3)
- HHLA1 (HHLA1 neighbor of OC90)
- KRTAP9-9 (keratin associated protein 9-9)
- KSR1 (kinase suppressor of ras 1)
- PVR (PVR cell adhesion molecule)
